Gene set: Bimatoprost_NCI-H2030
Species: Homo sapiens
Database: Harmonizome dataset Tahoe Therapeutics Tahoe 100M Perturbation Atlas
Description: Bimatoprost perturbation in NCI-H2030 cell line (Tahoe Therapeutics)
Set type: drug perturbation
Association: gene-drug perturbation associations by differential expression of gene following drug perturbation
Measurement: gene expression by RNA-seq

Increased expression (100):
PM20D1 MT2A PDE4D SAMD4A AKAP12 NFAT5 ARIH1 PITPNC1 HIVEP2 SMOC1 TRIO ZFAND3 WAC EIF1 RBM39 ELL2 GBE1 ZSWIM6 RPLP1 SIPA1L1 PHLDB2 PTPRM GOLGA4 COPA FNDC3B
FMNL2 LPP AKAP13 PDE10A EXT1 ATXN1 TTC3 HNRNPH1 UTRN ZNF638 UBR5 PPP6R3 ATF6 ARHGAP26 RPL7 CTBP2 MYO1E EXOC6B PUM2 RPL36 PRELID2 AGAP1 SOD2 RPL35A HERC4
RAD51B ITCH PTPRJ HELZ INTS6 KMT2C PRKD1 TPT1 NPAS2 KTN1 MED13 EPAS1 TERF2IP RPS6 RICTOR FUS GOLGB1 GFPT1 HNRNPC SMAD2 ABL2 MGAT5 TOP1 KDM3A DSCAM
GCLC RPS29 FGD4 PDLIM5 TANC2 DCAF6 SPRED2 RPL31 TBC1D22A TPR CDK13 ARFGEF1 PSEN1 CNOT1 SPIRE1 RPS19 BASP1 TBC1D8 MACF1 PMEPA1 VRK2 NUMB MSN FTL BAIAP2L1

Decreased expression (100):
GAPDH TXNRD1 GRAMD1B VIM HSP90AA1 FGB IGF2 ITGB1 TOP2A PKM NQO1 TMSB10 TM4SF1 S100A6 TFPI2 ERO1A HSP90AB1 UBC TPM3 RPS27A IGFBP4 EEF2 HDAC9 EGR1 LANCL1
OSMR BICC1 TAGLN2 RTN4 POTEF TPM4 ENO1 MKI67 NCEH1 AP2B1 PDIA6 SEMA3A XRCC5 SVIL AHNAK PABPC1 STC1 NUCKS1 SRGN ARL5B ASPH LAMB1 ATP5F1B EDIL3 SRGAP1
P4HB DGKD ACTR2 PSMD14 COXFA4L3 NTN4 ETS1 RHOA YBX1 LDHA LDHB PRKDC HDGF AK1 THBS1 CENPF MAP3K20 PFN1 NAV3 PTP4A1 MCL1 ANXA2 ANKRD28 BIRC3 HMGA1
ACTG1 NEGR1 MAP1LC3B FTH1 SLC38A2 NPM1 TUBB EEF1G ROBO2 BABAM2 BNIP3L PHLDA1 FAM168A AHR TFPI KIFC3 RAI1 MAP1B NPC1 SLC2A3 USP3 SEMA3C TUBA1B ANLN NAMPT
